Glycyrrhizic acid_HT-29
Homo sapiens, Harmonizome dataset Tahoe Therapeutics Tahoe 100M Perturbation Atlas

Glycyrrhizic acid perturbation in HT-29 cell line (Tahoe Therapeutics)

Set type: drug perturbation
Association: gene-drug perturbation associations by differential expression of gene following drug perturbation
Measurement: gene expression by RNA-seq

Increased expression (100):
FTH1, EEF1G, PGK1, GAPDH, PDIA3, LDHA, SLC2A1, MAL2, NDRG1, HMGA1, CCNL1, EEF2, LOC112694756, MUC5AC, GANAB, KRT8, P4HB, RPL35A, RPL13A, ACTG1, NUP58, HSPA5, PKM, JUP, BIRC6,
RAB7A, FNDC3B, TMEM41B, ANXA2, LENG8, RPL23, SCD, FLNA, PTPRH, CALU, SLC45A4, SRRM2, RNASEH2A, VASP, CNOT1, RPL9, SREBF2, ANKRD10, ZNF207, H1-0, LRATD2, RPN1, ARF1, HNRNPL, RPL4,
PSME4, C1D, PTPN12, SPRED2, NACA, ARID1A, PYGB, MARCHF6, MYO18A, LPIN2, DNM2, PPP3R1, CRKL, UBR4, HM13, WASF2, MGAT5, YTHDF3, ITPR3, COPG1, RAD23B, WAC, STIP1, GORASP2, ADAM17,
CALR, SNTB1, RICTOR, UBE2D3, SEPTIN2, KCMF1, STT3A, CNOT3, DDX5, EWSR1, ITGB4, LMAN1, ESRP1, GRB10, LASP1, PLXNB2, LAMA5, GPX2, SND1, AGRN, WDR26, RBPJ, TAF1D, ATXN2L, UCHL3

Decreased expression (100):
- FTL (ferritin light chain)
- LMO7 (LIM domain 7)
- PTMA (prothymosin alpha)
- TNFRSF21 (TNF receptor superfamily member 21)
- TPT1 (tumor protein, translationally-controlled 1)
- EZR (ezrin)
- NPM1 (nucleophosmin 1)
- TJP1 (tight junction protein 1)
- ERRFI1 (ERBB receptor feedback inhibitor 1)
- AHNAK (AHNAK nucleoprotein)
- MYH14 (myosin heavy chain 14)
- RPS3 (ribosomal protein S3)
- RPS12 (ribosomal protein S12)
- ADARB1 (adenosine deaminase RNA specific B1)
- SLC12A2 (solute carrier family 12 member 2)
- LYZ (lysozyme)
- RPS17 (ribosomal protein S17)
- GOLGB1 (golgin B1)
- RPL21 (ribosomal protein L21)
- EXT1 (exostosin glycosyltransferase 1)
- RPS6 (ribosomal protein S6)
- GCNT3 (glucosaminyl (N-acetyl) transferase 3, mucin type)
- HSP90AB1 (heat shock protein 90 alpha family class B member 1)
- DST (dystonin)
- ZSWIM6 (zinc finger SWIM-type containing 6)
- TMSB10 (thymosin beta 10)
- ATP1B1 (ATPase Na+/K+ transporting subunit beta 1)
- CALM2 (calmodulin 2)
- SAMD12 (sterile alpha motif domain containing 12)
- CD55 (CD55 molecule (Cromer blood group))
- KRT20 (keratin 20)
- JMJD1C (jumonji domain containing 1C)
- LOC102724023 (glutamine amidotransferase class 1 domain containing 3B)
- HSP90B1 (heat shock protein 90 beta family member 1)
- RPL31 (ribosomal protein L31)
- S100A10 (S100 calcium binding protein A10)
- MYO1E (myosin IE)
- RPS8 (ribosomal protein S8)
- SYNE2 (spectrin repeat containing nuclear envelope protein 2)
- RPS2 (ribosomal protein S2)
- RPS5 (ribosomal protein S5)
- PDZD8 (PDZ domain containing 8)
- VCL (vinculin)
- DSPP (dentin sialophosphoprotein)
- NCEH1 (neutral cholesterol ester hydrolase 1)
- HIVEP2 (HIVEP zinc finger 2)
- PTPRK (protein tyrosine phosphatase receptor type K)
- TMC5 (transmembrane channel like 5)
- RPS24 (ribosomal protein S24)
- MACF1 (microtubule actin crosslinking factor 1)
- CD2AP (CD2 associated protein)
- PLK2 (polo like kinase 2)
- ATAD2 (ATPase family AAA domain containing 2)
- ARL6IP1 (ARL6 interacting reticulophagy regulator 1)
- ASH1L (ASH1 like histone lysine methyltransferase)
- PRKN (parkin RBR E3 ubiquitin protein ligase)
- BPTF (bromodomain PHD finger transcription factor)
- WWC1 (WW and C2 domain containing 1)
- ITGB1 (integrin subunit beta 1)
- BCL2L1 (BCL2 like 1)
- TES (testin LIM domain protein)
- RPL7 (ribosomal protein L7)
- ARHGAP32 (Rho GTPase activating protein 32)
- FOSB (FosB proto-oncogene, AP-1 transcription factor subunit)
- ARHGEF12 (Rho guanine nucleotide exchange factor 12)
- EIF3A (eukaryotic translation initiation factor 3 subunit A)
- PDE4D (phosphodiesterase 4D)
- TAX1BP1 (Tax1 binding protein 1)
- ASAP1 (ArfGAP with SH3 domain, ankyrin repeat and PH domain 1)
- PITPNC1 (phosphatidylinositol transfer protein cytoplasmic 1)
- POF1B (POF1B actin binding protein)
- NTN4 (netrin 4)
- NSMCE2 (NSE2 SUMO ligase component of SMC5/6 complex)
- UACA (uveal autoantigen with coiled-coil domains and ankyrin repeats)
- DNAJA1 (DnaJ heat shock protein family (Hsp40) member A1)
- ETV6 (ETS variant transcription factor 6)
- TRAPPC9 (trafficking protein particle complex subunit 9)
- TXNRD1 (thioredoxin reductase 1)
- TPM3 (tropomyosin 3)
- TAF15 (TATA-box binding protein associated factor 15)
- MBNL1 (muscleblind like splicing regulator 1)
- RPL18 (ribosomal protein L18)
- ABTB2 (ankyrin repeat and BTB domain containing 2)
- PLAUR (plasminogen activator, urokinase receptor)
- PDLIM5 (PDZ and LIM domain 5)
- RPS27A (ribosomal protein S27a)
- EPS8 (EGFR pathway substrate 8, signaling adaptor)
- RPL5 (ribosomal protein L5)
- IGF2BP2 (insulin like growth factor 2 mRNA binding protein 2)
- UBR5 (ubiquitin protein ligase E3 component n-recognin 5)
- PATJ (PATJ crumbs cell polarity complex component)
- KDM2A (lysine demethylase 2A)
- N4BP2L2 (NEDD4 binding protein 2 like 2)
- UTRN (utrophin)
- CTNND1 (catenin delta 1)
- DSCAM (DS cell adhesion molecule)
- SET (SET nuclear proto-oncogene)
- AKAP9 (A-kinase anchoring protein 9)
- MYO6 (myosin VI)
- EIF1 (eukaryotic translation initiation factor 1)
